Gene list: HSFX2
Species: Homo sapiens
Database: Harmonizome dataset CM4AI KOLF21J CRISPRi Gene Perturbation Atlas
Description: heat shock transcription factor family, X-linked 2 (NCBI Entrez Gene Database, 100130086)
Set type: gene perturbation
Association: gene-gene perturbation associations by differential expression of gene A following perturbation of gene B
Measurement: gene expression by RNA-seq

Increased expression (213):
SP100, TECTB, LRRK2, MYZAP, PDYN, PARP3, SERPINA5, SLC6A13, CCR9, BPIFC, PNLIPRP3, MS4A4A, ZNF492, KCNK4, CAPN14, PTGDR, PAX6, BHLHA15, TBC1D3I, EFCC1, ATOH8, CPNE8-AS1, GPR55, KHDC3L, SLC26A1,
DUXB, CD69, CHRND, UCN, ZNF662, CRH, TNFRSF13B, NAPSA, TMEM212, F2, SPP2, ALOX15, ENTHD1, PTH2, CCNB3, TYRP1, CASP5, PGBDF, SOX18, TAL2, CA6, CD68, SLC39A5, UGT1A8, CACNG1,
MUC6, PGAM4, PPBP, HEATR9, APOA2, LOC124901449, TLE7, GIPC3, PLG, PTH1R, SCEL, BHLHA9, CXCL13, STMN4, H3-5, TBXT, CCDC187, CIMIP4, LOC124902436, GNG5B, ARMH2, CFAP107, TEX46, CATSPERZ, CGB3,
TMPRSS7, OR1C1, CYP3A4, AMHR2, VIT, PCDHB13, DMP1, TBX22, TBX20, GJA3, TPTE, MYH13, CCR3, TSPAN1, GPR37L1, GATA2, MROH5, ACE2, FRK, FGFBP1, CCR4, SIX3, MB, TMEM202, EMX2,
CRYBB2, KLHL6, SYNE3, OXGR1, GRIN1, NYX, GNA15, TMEM132E, GP1BB, NUTM2B, POTEI, GLT6D1, RTN4RL1, SYTL4, CCNO, FAM177B, SPINK9, IL1A, TEX29, PLA2G5, CXorf58, PPP1R27, SERPINB3, FAIM2, CAPSL,
LGALS14, MOS, CA5A, IP6K3, CDH17, GSTA1, TG, HOPX, KISS1, TEX19, ST18, GABRG1, CEACAM20, OR6J1, NLRP6, CLEC14A, OTX1, CD22, MAS1, NR2F2, FAM81B, FAM9C, RNASE6, CX3CR1, SSX3,
RASSF6, GNRH2, SLX1B, ANGPTL3, GNG13, TCP11, GFAP, TENM2, CIRSR, ATP9A, CCDC38, ERO1B, RETREG3, THBS2, ATP6V1C2, NSUN7, ACYP1, CTPS2, CENPA, TMEM179B, CEP170B, NTS, ZIC4, ACRV1, OPN1SW,
COQ7, EPB41L2, EDEM1, RFC3, FLI1, PTGER4, MYL7, CCN3, TMEM151A, KCTD4, MEIOB, TMEM179, HEBP1, ZFAND4, KLHL36, PINK1, DHRS11, SMAD5, ATF7IP, ARL3, IP6K1, MED11, CABYR, LIN28B, EFCAB11,
SLC4A1AP, ZNF629, CPNE5, TMEM42, FOXL2NB, SART1, ZNF438, CACNA1E, HBP1, GLB1L3, SMG5, TAF2, H2BC8

Decreased expression (104):
- TCP11L2 (t-complex 11 like 2)
- RUNDC3B (RUN domain containing 3B)
- BEND5 (BEN domain containing 5)
- MYL11 (myosin light chain 11)
- AMOT (angiomotin)
- ZNF487 (zinc finger protein 487)
- INSIG2 (insulin induced gene 2)
- DHCR7 (7-dehydrocholesterol reductase)
- TBCA (tubulin folding cofactor A)
- OXER1 (oxoeicosanoid receptor 1)
- CDCP2 (CUB domain containing protein 2)
- HAPLN2 (hyaluronan and proteoglycan link protein 2)
- TMEM213 (transmembrane protein 213)
- ADGRG1 (adhesion G protein-coupled receptor G1)
- PCDHA3 (protocadherin alpha 3)
- BTBD16 (BTB domain containing 16)
- VPS41 (VPS41 subunit of HOPS complex)
- MFAP4 (microfibril associated protein 4)
- KCNJ8 (potassium inwardly rectifying channel subfamily J member 8)
- PCDH8 (protocadherin 8)
- C1orf146 (chromosome 1 open reading frame 146)
- OR2AG2 (olfactory receptor family 2 subfamily AG member 2)
- CRX (cone-rod homeobox)
- RNF39 (ring finger protein 39)
- SOWAHB (sosondowah ankyrin repeat domain family member B)
- DCAF4L1 (DDB1 and CUL4 associated factor 4 like 1)
- PDE6A (phosphodiesterase 6A)
- SIX2 (SIX homeobox 2)
- TMC2 (transmembrane channel like 2)
- NMUR1 (neuromedin U receptor 1)
- CACNA2D4 (calcium voltage-gated channel auxiliary subunit alpha2delta 4)
- EPN3 (epsin 3)
- ELFN2 (extracellular leucine rich repeat and fibronectin type III domain containing 2)
- PKDREJ (polycystin family receptor for egg jelly)
- CPHXL2 (cytoplasmic polyadenylated homeobox like 2)
- EVPLL (envoplakin like)
- FBXO40 (F-box protein 40)
- FBXL22 (F-box and leucine rich repeat protein 22)
- MDGA1 (MAM domain containing glycosylphosphatidylinositol anchor 1)
- CRYBA4 (crystallin beta A4)
- H3C13 (H3 clustered histone 13)
- CASQ1 (calsequestrin 1)
- OAZ3 (ornithine decarboxylase antizyme 3)
- NOX1 (NADPH oxidase 1)
- APOBEC4 (apolipoprotein B mRNA editing enzyme catalytic polypeptide like 4)
- FITM1 (fat storage inducing transmembrane protein 1)
- LECT2 (leukocyte cell derived chemotaxin 2)
- PGA5 (pepsinogen A5)
- PDCD1 (programmed cell death 1)
- GNG8 (G protein subunit gamma 8)
- ZNF703 (zinc finger protein 703)
- CXCR5 (C-X-C motif chemokine receptor 5)
- ADISSP (adipose secreted signaling protein)
- CPSF4 (cleavage and polyadenylation specific factor 4)
- PTMA (prothymosin alpha)
- ABTB3 (ankyrin repeat and BTB domain containing 3)
- STAT5B (signal transducer and activator of transcription 5B)
- REC114 (REC114 meiotic recombination protein)
- MED13 (mediator complex subunit 13)
- HCFC2 (host cell factor C2)
- UBAP2 (ubiquitin associated protein 2)
- BST2 (bone marrow stromal cell antigen 2)
- RASSF8 (Ras association domain family member 8)
- RAD1 (RAD1 checkpoint DNA exonuclease)
- RPS6KB2 (ribosomal protein S6 kinase B2)
- SRSF3 (serine and arginine rich splicing factor 3)
- CLCN1 (chloride voltage-gated channel 1)
- SH2D4B (SH2 domain containing 4B)
- SAXO4 (stabilizer of axonemal microtubules 4)
- ATXN7L3B (ataxin 7 like 3B)
- RPSA (ribosomal protein SA)
- NKAIN2 (sodium/potassium transporting ATPase interacting 2)
- SLC10A7 (solute carrier family 10 member 7)
- RPGRIP1 (RPGR interacting protein 1)
- PPP1R8 (protein phosphatase 1 regulatory subunit 8)
- ALDH1A2 (aldehyde dehydrogenase 1 family member A2)
- GTSF1 (gametocyte specific factor 1)
- DZIP3 (DAZ interacting zinc finger protein 3)
- ABI3BP (ABI family member 3 binding protein)
- ABCA2 (ATP binding cassette subfamily A member 2)
- GNB5 (G protein subunit beta 5)
- CCDC134 (coiled-coil domain containing 134)
- XKR7 (XK related 7)
- FBXW9 (F-box and WD repeat domain containing 9)
- DAPL1 (death associated protein like 1)
- PTGDS (prostaglandin D2 synthase)
- RAB39A (RAB39A, member RAS oncogene family)
- TAF4 (TATA-box binding protein associated factor 4)
- C3orf49 (chromosome 3 open reading frame 49)
- GOSR1 (golgi SNAP receptor complex member 1)
- ACD (ACD shelterin complex subunit and telomerase recruitment factor)
- DMPK (DM1 protein kinase)
- ECEL1 (endothelin converting enzyme like 1)
- TOR4A (torsin family 4 member A)
- KLB (klotho beta)
- ATP9B (ATPase phospholipid transporting 9B)
- TMEM63B (transmembrane protein 63B)
- YRDC (yrdC N6-threonylcarbamoyltransferase domain containing)
- FNDC1 (fibronectin type III domain containing 1)
- AGFG2 (ArfGAP with FG repeats 2)
- NOL12 (nucleolar protein 12)
- MRPS30 (mitochondrial ribosomal protein S30)
- SLC20A1 (solute carrier family 20 member 1)
- CKMT1B (creatine kinase, mitochondrial 1B)
